Organism: Homo sapiens
Source: Enrichr library LINCS L1000 Chem Pert
Set type: genes differentially expressed after treatment with a drug or compound
Resource: https://clue.io/

Up-regulated or higher (92):
- TAX1BP3 (Tax1 binding protein 3)
- CYP4B1 (cytochrome P450 family 4 subfamily B member 1)
- SCARB1 (scavenger receptor class B member 1)
- COL4A1 (collagen type IV alpha 1 chain)
- SERPINE1 (serpin family E member 1)
- SEMA3C (semaphorin 3C)
- AOC1 (amine oxidase copper containing 1)
- ATP2B4 (ATPase plasma membrane Ca2+ transporting 4)
- CAPG (capping actin protein, gelsolin like)
- FGFR4 (fibroblast growth factor receptor 4)
- EGFR (epidermal growth factor receptor)
- CAST (calpastatin)
- A2M (alpha-2-macroglobulin)
- STK26 (serine/threonine kinase 26)
- HMOX1 (heme oxygenase 1)
- APOD (apolipoprotein D)
- ARL6IP5 (ARF like GTPase 6 interacting protein 5)
- GDPD5 (glycerophosphodiester phosphodiesterase domain containing 5)
- CTSH (cathepsin H)
- DAB2 (DAB adaptor protein 2)
- OPTN (optineurin)
- HLA-DQA1 (major histocompatibility complex, class II, DQ alpha 1)
- INAVA (innate immunity activator)
- UGDH (UDP-glucose 6-dehydrogenase)
- TXNIP (thioredoxin interacting protein)
- TSKU (tsukushi, small leucine rich proteoglycan)
- MSMB (microseminoprotein beta)
- PLEKHB1 (pleckstrin homology domain containing B1)
- GSTP1 (glutathione S-transferase pi 1)
- GABARAPL1 (GABA type A receptor associated protein like 1)
- HACD1 (3-hydroxyacyl-CoA dehydratase 1)
- AKR1C1 (aldo-keto reductase family 1 member C1)
- NDRG1 (N-myc downstream regulated 1)
- FN1 (fibronectin 1)
- COL1A1 (collagen type I alpha 1 chain)
- CCN5 (cellular communication network factor 5)
- ST6GALNAC2 (ST6 N-acetylgalactosaminide alpha-2,6-sialyltransferase 2)
- RNASE1 (ribonuclease A family member 1, pancreatic)
- SAT1 (spermidine/spermine N1-acetyltransferase 1)
- EFNA1 (ephrin A1)
- SH3BGRL (SH3 domain binding glutamate rich protein like)
- NKX3-1 (NK3 homeobox 1)
- HOXA5 (homeobox A5)
- FSTL3 (follistatin like 3)
- GLS (glutaminase)
- SYNPO (synaptopodin)
- TAGLN2 (transgelin 2)
- RETREG1 (reticulophagy regulator 1)
- MAF (MAF bZIP transcription factor)
- PLA2G2A (phospholipase A2 group IIA)
- CD163 (CD163 molecule)
- DEPP1 (DEPP autophagy regulator 1)
- MSRB2 (methionine sulfoxide reductase B2)
- VSIG4 (V-set and immunoglobulin domain containing 4)
- EPAS1 (endothelial PAS domain protein 1)
- TPST2 (tyrosylprotein sulfotransferase 2)
- LGALS3 (galectin 3)
- CYP1A1 (cytochrome P450 family 1 subfamily A member 1)
- SOX4 (SRY-box transcription factor 4)
- LAMA3 (laminin subunit alpha 3)
- SMCO4 (single-pass membrane protein with coiled-coil domains 4)
- S100A10 (S100 calcium binding protein A10)
- ABHD4 (abhydrolase domain containing 4, N-acyl phospholipase B)
- MAPKAPK2 (MAPK activated protein kinase 2)
- ATP1B1 (ATPase Na+/K+ transporting subunit beta 1)
- ADGRG1 (adhesion G protein-coupled receptor G1)
- IFI27 (interferon alpha inducible protein 27)
- ITPR1 (inositol 1,4,5-trisphosphate receptor type 1)
- PLAAT3 (phospholipase A and acyltransferase 3)
- BTG1 (BTG anti-proliferation factor 1)
- IL32 (interleukin 32)
- DNAJB2 (DnaJ heat shock protein family (Hsp40) member B2)
- PSMB8 (proteasome 20S subunit beta 8)
- COL4A2 (collagen type IV alpha 2 chain)
- PALLD (palladin, cytoskeletal associated protein)
- NUPR1 (nuclear protein 1, transcriptional regulator)
- SERPINF1 (serpin family F member 1)
- CA12 (carbonic anhydrase 12)
- GADD45B (growth arrest and DNA damage inducible beta)
- VAT1 (vesicle amine transport 1)
- CKB (creatine kinase B)
- MTSS1 (MTSS I-BAR domain containing 1)
- AKR1C2 (aldo-keto reductase family 1 member C2)
- RASGRP1 (RAS guanyl releasing protein 1)
- SPATA20 (spermatogenesis associated 20)
- RUNX1 (RUNX family transcription factor 1)
- BTG2 (BTG anti-proliferation factor 2)
- TPM4 (tropomyosin 4)
- PHYH (phytanoyl-CoA 2-hydroxylase)
- CTNNA1 (catenin alpha 1)
- GPX3 (glutathione peroxidase 3)
- CRYAB (crystallin alpha B)

Down-regulated or lower (81):
ADRB2, ANXA3, ARL4C, ATM, CCND1, CDC6, CEACAM1, CEACAM6, CEP15, CSE1L, CXCL1, CXCL12, CXCL8, CYTL1, DEFA4, DHRS2, DKK1, DUSP4, DUSP6, EMP1, EPHA2, ESR1, ETV1, ETV4, ETV5,
EVI2A, FGF13, FGFR1, FOSL1, FST, GALNT6, GCA, GLIPR1, GNG11, HAT1, ID1, ITGA6, KCTD12, LPAR1, MAL, MARCKS, MCM4, MPO, MSH2, NIBAN1, NLGN4X, NOLC1, NT5E, ODC1, PDE4B,
PHGDH, PHLDA1, PLAC8, PMAIP1, POPDC3, PSAT1, PXMP2, RAP1GAP, RFC3, RGS2, RPIA, RRM2, SCG5, SFRP1, SOX9, SPRED2, SPRY2, SPRY4, SRGN, ST3GAL6, STEAP1, STK17A, TFF3, TFPI2, TMEM158,
TNC, TPBG, TSPAN5, TXNDC9, USP6NL, YWHAB

Gene list: LJP005 A549 24H-PD-0325901-3.33
